Organism: Homo sapiens
Source: Harmonizome dataset NIBR DRUG-seq U2OS MoA Box Gene Expression Profiles
Set type: drug perturbation
Association: gene-drug perturbation associations by differential expression of gene following drug perturbation
Measurement: gene expression by RNA-seq

Increased expression (2):
- RHOG (ras homolog family member G)
- PPDPF (pancreatic progenitor cell differentiation and proliferation factor)

Decreased expression (2):
PARL, ARID1B

Set: AC-67-TM11_1uM
Dose=1uM, ML323, USP1–UAF1 inhibitor targeting USP1, WDR48 (Novartis, 60167849)
Link: https://pubchem.ncbi.nlm.nih.gov/compound/60167849
